# LJP009 MCF7 24H-KIN001-220-0.12

Organism: Homo sapiens
Source: Enrichr library LINCS L1000 Chem Pert
Set type: genes differentially expressed after treatment with a drug or compound
Resource: https://clue.io/

Up-regulated or higher (35):
- DUSP6 (dual specificity phosphatase 6)
- IGHM (immunoglobulin heavy constant mu)
- DDIT4 (DNA damage inducible transcript 4)
- ALCAM (activated leukocyte cell adhesion molecule)
- PHLDA2 (pleckstrin homology like domain family A member 2)
- CDKN1A (cyclin dependent kinase inhibitor 1A)
- STK10 (serine/threonine kinase 10)
- ACBD3 (acyl-CoA binding domain containing 3)
- SESN1 (sestrin 1)
- CERS6 (ceramide synthase 6)
- POLD4 (DNA polymerase delta 4, accessory subunit)
- ZNF589 (zinc finger protein 589)
- ALDH1A3 (aldehyde dehydrogenase 1 family member A3)
- PLIN2 (perilipin 2)
- DNAJB2 (DnaJ heat shock protein family (Hsp40) member B2)
- TBX3 (T-box transcription factor 3)
- FOSL1 (FOS like 1, AP-1 transcription factor subunit)
- IGKC (immunoglobulin kappa constant)
- TRIM22 (tripartite motif containing 22)
- CHIC2 (cysteine rich hydrophobic domain 2)
- CYP1B1 (cytochrome P450 family 1 subfamily B member 1)
- DKK3 (dickkopf Wnt signaling pathway inhibitor 3)
- DSP (desmoplakin)
- CD52 (CD52 molecule)
- STAT1 (signal transducer and activator of transcription 1)
- SMAD3 (SMAD family member 3)
- ST6GALNAC2 (ST6 N-acetylgalactosaminide alpha-2,6-sialyltransferase 2)
- S100A7 (S100 calcium binding protein A7)
- IGL (immunoglobulin lambda locus)
- TPD52 (tumor protein D52)
- NR3C1 (nuclear receptor subfamily 3 group C member 1)
- PIK3CD (phosphatidylinositol-4,5-bisphosphate 3-kinase catalytic subunit delta)
- APOD (apolipoprotein D)
- MS4A1 (membrane spanning 4-domains A1)
- WARS1 (tryptophanyl-tRNA synthetase 1)

Down-regulated or lower (36):
FXYD2 COPS7A PSPH CREG1 TNFAIP6 TACSTD2 TNFSF10 CDK1 SPARC DEFB1 ATP6V1A TSPAN8 H2BC8 MAPKAPK5 GRWD1 SERPINA1 PROM1 PDGFC TMEM158 CDKN1B MSLN TNFRSF21 LTF IMPA2 PITX1
KRT19 TMPO SPINK1 KLK11 PDZK1 NMU KIF20A FGFR2 PLCB1 RBBP8 TOP2A
